# NAP1L2

Organism: Homo sapiens
Source: Harmonizome dataset CM4AI KOLF21J CRISPRi Gene Perturbation Atlas
Set type: gene perturbation
Association: gene-gene perturbation associations by differential expression of gene A following perturbation of gene B
Measurement: gene expression by RNA-seq

nucleosome assembly protein 1-like 2. The protein encoded by this intronless gene is a member of the nucleosome assembly protein (NAP) family. The encoded protein represents a class of tissue-specific factors that interact with chromatin to regulate neuronal cell proliferation. [provided by RefSeq, Jan 2011] (NCBI Entrez Gene Database, 4674)

Increased expression (215):
CD1C, VSTM2L, FFAR4, HSD3B7, CEP295NL, MEI1, TUBB8, MUSK, REN, CXorf65, NRAP, TCHH, CYP2E1, CAMP, TNFRSF6B, TRIM10, CELA3A, TNNI1, SERPINE3, UPB1, GFI1, OTUD6A, POSTN, LGALS2, SP5,
ZNF804A, DNAH2, FGF5, FGF9, GRM6, ISLR2, MYO16, PTGS1, LGR5, BAAT, DRP2, MEIKIN, TRIM42, NEUROG2, SPDYE11, UNC13C, TMEM121, GPD1, OR52A5, WASL-DT, VN1R2, CEACAM8, ADRB3, LOC122455340, ABCA8,
ARL14EPL, PXDC1, COX8C, UNC93A, GGTA1, LOC122539214, DAAM2-AS1, LRRC8C-DT, H3C14, OR52P1, UBE2L5, VXN, CFAP157, VEGFD, TAS1R2, TAS1R1, SAMD11, MEP1A, NRN1, SLC5A9, ZNF503, CHRND, ZNF492, SACK1A, FBXL8,
MAGEB1, TNFRSF18, CHRD, BLNK, C7orf57, S100B, GJD2, SPDYC, KLRF1, GZMM, TPTE, GNLY, FLRT3, CAGE1, PRSS37, DRD2, CCNI2, PCDHGB4, PHOSPHO1, TYR, ZMYND15, RASA4, ZMYND12, PCDHAC2, TCF21,
PRND, LMOD3, MAB21L3, OXGR1, CKS2, CD53, DCT, LY9, PLET1, HPX, COL9A2, ANKRD61, CRYBB2, AQP6, C11orf91, PSKH2, GP2, KCNA6, C22orf31, SLC7A4, LRRC46, A1CF, PPP1R3A, MMP12, IL1A,
RAB7B, POPDC2, KIF12, IGF2, ASCL5, TBX1, ARL13A, RASL11A, C5orf46, THEM6, FOXP3, CMPK2, SLITRK1, ZNF835, RASGRP3, PATE2, TRPM2, DDX4, VAV1, BIN2, BCAS1, GOLGA8T, PROK1, KCNK10, RPS29,
DCTPP1, TMEM256, MYBL1, RPL28, PHLDB1, PIGU, ABHD6, FAM234A, TPBG, FSAF1, TMEM51, SMAD1, NOP14, GRM4, UBL5, ZBTB32, PSMG2, TOR2A, LRP3, RAB40A, ING5, EIF4E, RNF121, LTBP4, CSK,
NTAQ1, SLC25A19, RTL8A, CAB39L, RAB32, CFAP36, CSKMT, RPS15, LRRC26, ELAPOR1, CD101, F2RL2, SLC26A8, GABRD, OR3A2, TOMM40L, CEL, UBE2I, BRCA2, CARS1, ARL8A, TALDO1, ACP6, TRIM68, HROB,
BST2, ARHGAP30, TUSC3, DNASE1, SNX15, TSSC4, ZMYND19, ST8SIA3, EFCAB10, CLSTN3, ITGA4, PRKRA, COL18A1, PTPN5, ZNF93

Decreased expression (122):
GRAMD2A, CDC37L1, HORMAD2, HPCA, CCDC102A, ARL8B, RDH16, SCART1, CLVS2, DIO2, TBL3, HS3ST5, GPR108, STIL, ARPIN, TRAF3IP3, LHX6, RNASE1, AGBL1, HIGD1C, TRPA1, ADRA1A, PSPN, ANPEP, PLA2G10,
SLC22A6, BDP1, LTF, ENPP3, MS4A4E, FAM178B, LMO1, TNFAIP6, WDR5B, SLC9A2, THSD1, OR2A5, CCDC158, PCDH17, GRIN3B, AMH, INSM1, ABCG8, PCDHAC1, S100Z, EFCAB3, NCAPG2, PYY, WNT4, EPM2A,
KLHL18, H2BC7, DLGAP1, ARHGAP42, CITED1, ZC3H18, CKAP4, CAND1, LPAR6, PTGES3L, INSL3, CDC42EP5, GK5, COL21A1, ASB1, MAP1B, GNPDA1, TRIAP1, SEMA6B, RCAN2, LRP5, SAMHD1, STAT4, HID1, ZNF628,
RAC2, KIF21B, ADGRG2, ZNF358, APLP1, ZNF69, SEC24B, EVC2, FEZF1, NTNG1, MACROH2A2, ADK, PLXNA2, RAB3IL1, RBFOX1, MYO9B, B4GALT3, B3GAT3, TESMIN, TUSC2, ZW10, EDA, SCN1A, MACF1, UPF1,
HRC, PRSS3, TPGS1, CAPN2, SRFBP1, FBRSL1, DACH2, NHSL2, TLCD3B, SGO2, AIF1L, RNFT1, ZNF48, PALM2AKAP2, NOS1AP, ASTN2, MXRA8, ACMSD, HAPLN1, DIABLO, C22orf15, RHOH
